Gene set: CPC015 HEPG2 6H-evista-10.0
Species: Homo sapiens
Database: Enrichr library LINCS L1000 Chem Pert
Set type: genes differentially expressed after treatment with a drug or compound
Resource: https://clue.io/

Up-regulated or higher (48):
BEND5, ZNHIT2, DHRS2, RNPS1, ATP6V0A2, NET1, HS2ST1, BOP1, ANGPT2, ACTL8, ZSCAN12, ATP8A1, CPNE3, CHL1, CD6, FGFR2, CNTNAP1, SORBS3, BCLAF1, GATA3, NMT1, DSG2, C2, FAIM, BABAM2,
PDLIM4, EEF1D, EHD1, ADD3, TFDP1, GLP2R, ADAM28, ARRB2, ZNHIT6, OLFML2B, HCG4B, PLEKHM1, AIMP2, CCL18, HCG4, SESN1, ZNF783, CIB2, ZNF79, CISD1, WDR26, FMO2, BBX

Down-regulated or lower (96):
- AAGAB (alpha and gamma adaptin binding protein)
- ABHD6 (abhydrolase domain containing 6, acylglycerol lipase)
- ACAA2 (acetyl-CoA acyltransferase 2)
- ACD (ACD shelterin complex subunit and telomerase recruitment factor)
- ADAMTS8 (ADAM metallopeptidase with thrombospondin type 1 motif 8)
- ADSL (adenylosuccinate lyase)
- AFF1 (ALF transcription elongation factor 1)
- ANO10 (anoctamin 10)
- ARID4B (AT-rich interaction domain 4B)
- ARL4C (ARF like GTPase 4C)
- ASB4 (ankyrin repeat and SOCS box containing 4)
- CCHCR1 (coiled-coil alpha-helical rod protein 1)
- CD3G (CD3 gamma subunit of T-cell receptor complex)
- CD4 (CD4 molecule)
- CDK16 (cyclin dependent kinase 16)
- CDK7 (cyclin dependent kinase 7)
- CEP170 (centrosomal protein 170)
- CLCA2 (chloride channel accessory 2)
- CMAS (cytidine monophosphate N-acetylneuraminic acid synthetase)
- COL4A3 (collagen type IV alpha 3 chain)
- COPZ1 (coat protein complex I subunit zeta 1)
- CPOX (coproporphyrinogen oxidase)
- CYLD (CYLD lysine 63 deubiquitinase)
- DICER1 (dicer 1, ribonuclease III)
- DIPK1A (divergent protein kinase domain 1A)
- DNM1L (dynamin 1L)
- DPF2 (double PHD fingers 2)
- DPYSL4 (dihydropyrimidinase like 4)
- DTNA (dystrobrevin alpha)
- EPS8 (EGFR pathway substrate 8, signaling adaptor)
- ESR1 (estrogen receptor 1)
- EZH2 (enhancer of zeste 2 polycomb repressive complex 2 subunit)
- GABPB1 (GA binding protein transcription factor subunit beta 1)
- HAVCR1 (hepatitis A virus cellular receptor 1)
- HMOX1 (heme oxygenase 1)
- HTR5A (5-hydroxytryptamine receptor 5A)
- HUNK (hormonally up-regulated Neu-associated kinase)
- HUS1 (HUS1 checkpoint clamp component)
- ID4 (inhibitor of DNA binding 4)
- IDS (iduronate 2-sulfatase)
- IFRD1 (interferon related developmental regulator 1)
- IFT74 (intraflagellar transport 74)
- IL12A (interleukin 12A)
- IL16 (interleukin 16)
- ITGA8 (integrin subunit alpha 8)
- ITGB3 (integrin subunit beta 3)
- ITPR2 (inositol 1,4,5-trisphosphate receptor type 2)
- KCNA3 (potassium voltage-gated channel subfamily A member 3)
- KCNA6 (potassium voltage-gated channel subfamily A member 6)
- KCNQ2 (potassium voltage-gated channel subfamily Q member 2)
- KDM4A (lysine demethylase 4A)
- KIF22 (kinesin family member 22)
- KLHL9 (kelch like family member 9)
- LAP3 (leucine aminopeptidase 3)
- LGALS8 (galectin 8)
- LILRA2 (leukocyte immunoglobulin like receptor A2)
- LOXL3 (lysyl oxidase like 3)
- MOG (myelin oligodendrocyte glycoprotein)
- NPAS2 (neuronal PAS domain protein 2)
- NPBWR2 (neuropeptides B and W receptor 2)
- NPEPL1 (aminopeptidase like 1)
- NPR2 (natriuretic peptide receptor 2)
- NR2F6 (nuclear receptor subfamily 2 group F member 6)
- NR3C1 (nuclear receptor subfamily 3 group C member 1)
- OGDH (oxoglutarate dehydrogenase)
- OR10J1 (olfactory receptor family 10 subfamily J member 1)
- P2RY13 (purinergic receptor P2Y13)
- PKLR (pyruvate kinase L/R)
- PMP22 (peripheral myelin protein 22)
- PMPCA (peptidase, mitochondrial processing subunit alpha)
- PNLIPRP2 (pancreatic lipase related protein 2 (gene/pseudogene))
- PPFIBP2 (PPFIB scaffold protein 2)
- PPIA (peptidylprolyl isomerase A)
- PRKG1 (protein kinase cGMP-dependent 1)
- PRX (periaxin)
- QARS
- RARB (retinoic acid receptor beta)
- REEP4 (receptor accessory protein 4)
- RPA1 (replication protein A1)
- RPAIN (RPA interacting protein)
- RREB1 (ras responsive element binding protein 1)
- ST3GAL6 (ST3 beta-galactoside alpha-2,3-sialyltransferase 6)
- TADA3 (transcriptional adaptor 3)
- TAF4 (TATA-box binding protein associated factor 4)
- TAF6 (TATA-box binding protein associated factor 6)
- TAFAZZIN (tafazzin, phospholipid-lysophospholipid transacylase)
- TAPBPL (TAP binding protein like)
- TBC1D1 (TBC1 domain family member 1)
- TEAD3 (TEA domain transcription factor 3)
- TEX41 (testis expressed 41)
- TPI1 (triosephosphate isomerase 1)
- VEGFA (vascular endothelial growth factor A)
- ZNF821 (zinc finger protein 821)
- ZNF83 (zinc finger protein 83)
- ZSCAN32 (zinc finger and SCAN domain containing 32)
- ZSCAN9 (zinc finger and SCAN domain containing 9)
